Organism: Homo sapiens
Source: Enrichr library RNAseq Automatic GEO Signatures Human
Set type: genes differentially expressed between conditions of a GEO RNA-seq study

Up-regulated or higher (250):
ABCD3, ABHD3, AC240274.1, ACADSB, ACSF2, ACVR2A, AHCYL2, ALDH6A1, ANKRD50, AP3B2, ARL13B, ARSD, ATOSA, BBS7, BLOC1S2, BRCA2, BRD8, C10orf143, C21orf91, C2CD3, C6orf120, CALM1, CAPN5, CAPRIN2, CASP9,
CBFA2T2, CCNG1, CCSAP, CD46, CDCA2, CDKL5, CDKN2B, CEMIP2, CGGBP1, CHTF8, CLCN3, CNNM4, CNOT4, CPEB4, CRISPLD2, CRY1, CRYBG3, CSRNP2, CTR9, CYP2D6, CYTH2, DAAM1, DCBLD2, DMPK, DMXL1,
DOK4, DOP1A, DYNLL1, DYNLT1, EFR3B, EHD4, ELL2, EPHX1, ERRFI1, ETV5, FAHD2B, FAM120B, FAM13B, FAM234A, FAM53C, FAM91A1, FANCM, FARP2, FCHSD1, FGD6, FGFR1, FGFR1OP2, FHIP1B, FRYL, FYN,
GALNT10, GBF1, GCLC, GGNBP2, GLCE, GLG1, GPS2, GRHL1, GSKIP, GSTCD, GTF2IP12, GTF3C1, GXYLT1, H1-0, H2AC6, HAUS3, HEATR5A, HECTD4, HPS5, HYCC1, IMPA1, KANK2, KCNC3, KCTD21, KIDINS220,
KIF1B, KLHL12, KLHL7, KRABD5, KRCC1, LFNG, LMTK2, LUZP1, MAN2A1, MAP1LC3B, MAPK8, MAPRE2, MCL1, MED13, MEGF9, MGAT4A, MOSPD1, MUC20, MVP, MYBL1, NAT1, NCEH1, NEK1, NEU1, NIT1,
NLK, NMNAT1, NMT2, NPC1, NPL, NQO2, NRBF2, NRBP1, OCEL1, OGDH, OSTM1, PAIP2B, PAQR3, PCYOX1, PCYOX1L, PDPK1, PELI1, PGM3, PHF20L1, PITRM1, PLAGL1, PLEKHM1, PLEKHO2, PNPLA8, POLB,
POR, PPFIA1, PPM1B, PPM1L, PPP1R13B, PRDM2, PRKAG1, PTPN1, RABGAP1, RAP2A, RAPGEF2, RBBP6, RCBTB2, RECQL, RGS2, RIC1, RIT1, RNF19A, RNF19B, RP5-1187M17.10, RTL5, RTN3, S100A13, SAMD8, SAT1,
SCYL2, SDCBP, SENP2, SERINC1, SERPINB9, SERPINI1, SESN1, SESN3, SGTB, SIRAL1, SIRT1, SLC25A44, SLC2A13, SLC35A5, SLC4A8, SLFN5, SMIM14, SMIM29, SNN, SNX29, SOCS3, SPAG9, SPTAN1, SPTLC1, STAT2,
STAU2, STK17A, STK3, STK38L, STK40, SYNJ1, TAF12, TARS3, TBC1D20, TBCK, TCAF1, TCAIM, TECPR2, TENT4B, TESK2, THUMPD1, TMEM50B, TOM1L2, TRAFD1, TRIM36, TRIM4, TRIM62, TRIM66, TSC22D2, TSC22D3,
TTC21B, TULP3, TWSG1, UBR3, UBR4, VCL, VPS37A, VPS39, WBP1, WDR26, WDR27, WDR91, XPC, ZC3H13, ZCCHC24, ZDHHC7, ZER1, ZMAT1, ZMYM1, ZNF211, ZNF280C, ZNF333, ZNF697, ZSWIM6, ZYG11B

Down-regulated or lower (250):
ACVR2B ADGRG5 ADNP ALDH1B1 ALKBH2 AMER1 AMPD2 ANAPC13 ANKLE1 ANKRD13B ANKRD55 APOBR ARMC6 ATIC B3GNT7 BCCIP BCL11A BCL2 BEND3 BYSL CAD CARD6 CCND2 CCR1 CD244
CERKL CIDEB CIITA CLCF1 CLECL1 CLMB CLN3 CMAHP CMTM3 COA4 COA6 CTDSP1 CXCR2 CXCR3 CYSLTR1 CYTIP DBN1 DCTPP1 DHODH DIRAS1 DLX1 DNMT3A DPH2 DTX4 EMB
ENTR1 EPHA1 ETS2 FAM27E3 FBXO41 FBXO6 FGR FKBP4 FOSL1 FOXJ3 FRY FUT4 FUT7 GAR1 GEMIN4 GNA15 GPATCH4 GPR183 GPR35 GRIP1 GRWD1 HAL HPDL HPS4 HRAS
HRH2 HSBP1L1 HSH2D HTRA2 IFRD2 IGF2BP1 IGKC IKZF4 IL16 IL1RN IMP4 INHBA INO80D IRF8 IRX3 ITPKB JADE1 JADE2 JMJD4 JPT2 KCNK10 KCNN4 KRABD3 L3MBTL3 LAT
LGALS12 LIG3 LILRA2 LPAR5 LPCAT1 LRRC34 LRRC59 LZTS2 MCAT MEIOB METTL21A MEX3A MGLL MLKL MMACHC MPPED1 MPZL3 MRM1 MRPL3 MRTO4 MSANTD3 MTFP1 MTSS2 MYADM MYBBP1A
MYC NAIP NAT14 NAV3 NCF2 NCS1 NDST1 NLE1 NLRC3 NOP16 NR1D1 NR2F6 NRROS P2RX5 PES1 PFAS PHF19 PIGB PKIB PKN3 PLCB2 PLD6 PLXNB1 PLXND1 PM20D2
POLR1G POLR3D PPAN PRDM1 PRDM10 PREB PRKACB PTAFR PTPN22 PTPN7 PUS1 QTGAL RAB27A RAB34 RAB7B RAD51D RASA4 RASGRP2 RASSF1 RBMXL1 REXO4 RFLNB RGS14 RNASE6 RNASEH2B
RNF43 RNF44 RRP1 RRP7A RRP9 RXRA SAMD10 SELPLG SEMA4C SEPHS1 SERPINB2 SERPINB8 SERPINH1 SIGLEC12 SINHCAF SLA SLAMF8 SLC19A1 SLC1A3 SLC22A16 SLC22A5 SLC28A3 SLC2A5 SLC35B4 SLC43A3
SLC7A1 SLC7A5 SOX12 ST3GAL3 ST8SIA4 STEAP3 SURF6 SUSD1 TBKBP1 TBL1XR1 TCF4 TFAP4 TGIF2 THBD TLCD3A TMC6 TMEM102 TMEM121B TMEM229B TMEM97 TMT1B TOE1 TRIM14 TRIM65 TTC7A
TUBA8 TWNK TXNDC15 TYSND1 UBL4A UBXN8 UNK VILL WNT10B WT1 WWC1 XAF1 ZBTB12 ZBTB47 ZFP36L2 ZMYM3 ZNF114 ZNF32 ZNF395 ZNF438 ZNF532 ZNF689 ZNF692 ZNF747 ZNF783

Gene list: Inhibitor Bi 894999 Plk GSE103068 3
Study: GSE103068
